Gene list: CPC012 PC3 6H-BRD-K68588778-10.0
Species: Homo sapiens
Database: Enrichr library LINCS L1000 Chem Pert
Set type: genes differentially expressed after treatment with a drug or compound
Resource: https://clue.io/

Up-regulated or higher (25):
- CAT (catalase)
- GRID2 (glutamate ionotropic receptor delta type subunit 2)
- C5 (complement C5)
- DMAC2 (distal membrane arm assembly component 2)
- MNAT1 (MNAT1 component of CDK activating kinase)
- ATP6V0C (ATPase H+ transporting V0 subunit c)
- AMZ2 (archaelysin family metallopeptidase 2)
- SNCA (synuclein alpha)
- FMO2 (flavin containing dimethylaniline monoxygenase 2)
- HHLA1 (HHLA1 neighbor of OC90)
- CDHR1 (cadherin related family member 1)
- CACNB2 (calcium voltage-gated channel auxiliary subunit beta 2)
- ATP6V0E1 (ATPase H+ transporting V0 subunit e1)
- GYS1 (glycogen synthase 1)
- ERLIN1 (ER lipid raft associated 1)
- COQ8A (coenzyme Q8A)
- UBE2C (ubiquitin conjugating enzyme E2 C)
- STX1A (syntaxin 1A)
- RBM15B (RNA binding motif protein 15B)
- ADH5 (alcohol dehydrogenase 5 (class III), chi polypeptide)
- CDC45 (cell division cycle 45)
- ATXN7L1 (ataxin 7 like 1)
- BABAM2 (BRISC and BRCA1 A complex member 2)
- CLCNKB (chloride voltage-gated channel Kb)
- PTK2B (protein tyrosine kinase 2 beta)

Down-regulated or lower (16):
- ARID5B (AT-rich interaction domain 5B)
- BMP3 (bone morphogenetic protein 3)
- RBCK1 (RANBP2-type and C3HC4-type zinc finger containing 1)
- CEP85 (centrosomal protein 85)
- ALDH3A2 (aldehyde dehydrogenase 3 family member A2)
- ITIH4 (inter-alpha-trypsin inhibitor heavy chain 4)
- NR4A3 (nuclear receptor subfamily 4 group A member 3)
- LMO4 (LIM domain only 4)
- NUDT2 (nudix hydrolase 2)
- P2RY2 (purinergic receptor P2Y2)
- CACNA1I (calcium voltage-gated channel subunit alpha1 I)
- NPR2 (natriuretic peptide receptor 2)
- ATP5MJ (ATP synthase membrane subunit j)
- IDH3A (isocitrate dehydrogenase (NAD(+)) 3 catalytic subunit alpha)
- ALOX5AP (arachidonate 5-lipoxygenase activating protein)
- P2RY14 (purinergic receptor P2Y14)
